CRCGN016_MCF10A.TP53.M_24H:N22
Homo sapiens, Harmonizome dataset Carcinogenome Chemical Perturbation Carcinogenicity Signatures

medroxyprogesterone 99.12 um perturbation at 24 h in MCF10A.TP53.M (Carcinogenome)

Set type: small molecule perturbation
Association: gene-small molecule perturbation associations by differential expression of gene following small molecule perturbation
Measurement: gene expression by L1000 assay

Increased expression (38):
- PCK2 (phosphoenolpyruvate carboxykinase 2, mitochondrial)
- EAPP (E2F associated phosphoprotein)
- STK10 (serine/threonine kinase 10)
- CADM1 (cell adhesion molecule 1)
- CXCR4 (C-X-C motif chemokine receptor 4)
- ALDOC (aldolase, fructose-bisphosphate C)
- FHL2 (four and a half LIM domains 2)
- MCUR1 (mitochondrial calcium uniporter regulator 1)
- KDM5D (lysine demethylase 5D)
- GLRX (glutaredoxin)
- SLC2A10 (solute carrier family 2 member 10)
- PACSIN3 (protein kinase C and casein kinase substrate in neurons 3)
- DDX3Y (DEAD-box helicase 3 Y-linked)
- ARHGAP5 (Rho GTPase activating protein 5)
- MLLT11 (MLLT11 transcription factor 7 cofactor)
- HMGA2 (high mobility group AT-hook 2)
- AARS1 (alanyl-tRNA synthetase 1)
- WASF3 (WASP family member 3)
- DENND2D (DENN domain containing 2D)
- COL1A2 (collagen type I alpha 2 chain)
- FDFT1 (farnesyl-diphosphate farnesyltransferase 1)
- ACBD3 (acyl-CoA binding domain containing 3)
- EIF1AY (eukaryotic translation initiation factor 1A Y-linked)
- SPTSSA (serine palmitoyltransferase small subunit A)
- SRP54 (signal recognition particle 54)
- KIFBP (kinesin family binding protein)
- ADA2 (adenosine deaminase 2)
- HTATIP2 (HIV-1 Tat interactive protein 2)
- FKBP10 (FKBP prolyl isomerase 10)
- RALGAPA1 (Ral GTPase activating protein catalytic subunit alpha 1)
- ST6GALNAC2 (ST6 N-acetylgalactosaminide alpha-2,6-sialyltransferase 2)
- DPH2 (diphthamide biosynthesis 2)
- DOCK2 (dedicator of cytokinesis 2)
- COL3A1 (collagen type III alpha 1 chain)
- EFEMP2 (EGF-like fibulin extracellular matrix protein 2)
- PSIP1 (PC4 and SRSF1 interacting protein 1)
- MKNK1 (MAPK interacting serine/threonine kinase 1)
- SQLE (squalene epoxidase)

Decreased expression (52):
HSPA1A GRWD1 ACOT9 CD320 ADRB2 ANXA2 XPNPEP1 TLE1 MAPKAPK3 ATP6V0B RGS2 SMC1A PRR15L PRDX4 ADI1 PIH1D1 NLRP2B PRPF31 HSD17B10 LOC124905557 MCMBP XPO7 TXNL4B ZNF35 HERC6
TIMM44 BIRC5 NOSIP GINS4 EXOSC4 KANK3 AOPEP DNAJC15 AURKB C1QBP AGPAT5 TWF2 R3HCC1 NFIL3 RNASE7 ILF2 TMEM160 GPS1 ELAC2 MCM3 MRM3 HPCA SUPV3L1 DNAJB1 STMN1
INTS5 BAG1
